imatinib DB00619 human GSE1922 sample 2517
Homo sapiens, Enrichr library Drug Perturbations from GEO

Study: GSE1922
Set type: genes differentially expressed after treatment with a drug or compound
Resource: http://www.ncbi.nlm.nih.gov/geo/

Up-regulated or higher (247):
GALNT6, SERPINI1, ASIC4, PALM, OBSL1, UGCG, CHST3, PARP12, EIF2AK1, PARVB, PKLR, ICAM4, MELTF, CSPG5, MRC2, GSTM1, PRSS8, TAX1BP3, GRN, TRANK1, NME4, SORD, TST, CRYL1, SERHL,
HBE1, RHAG, XK, KLF10, CSTB, PIGZ, DHRS1, HBBP1, HBZ, TMEM131L, CITED2, APOD, ST6GALNAC4, FRAT1, FURIN, ZFPM2, UCP2, NPL, MPPE1, LGALS3, GDE1, MYO18A, BSG, SLC29A1, HBA1,
GYPA, NINJ2, ATP6V0D1, H3C10, RRAGC, TRIM58, TP53BP2, RAB3IL1, CAT, TMT1A, RSRP1, SLC38A10, SLC22A5, FAM117A, RHCE, PRPSAP1, HBB, IQGAP2, S100A4, CTSA, HBD, GPNMB, SPTA1, KAT2B, DHTKD1,
IQSEC1, NEU1, ALAD, YWHAH, ADD2, CPOX, DYSF, RBM38, GNPDA1, ANK1, KLF3, PLD3, TPGS2, CDKN1C, MXRA8, SLC4A1, NPC2, CPQ, GYPB, TJP2, NPRL3, DUSP1, H2AC8, SIPA1, ANXA4,
RGCC, BLVRB, SCPEP1, GALNT10, SLC7A8, SLC25A37, CCND3, PRKAB1, APOE, TSPAN32, YPEL5, UPF2, TUBB1, RPS6KC1, SLC39A8, NFE2, GFI1B, AQP1, TPP1, ABCA8, SLC30A10, VAT1, HECTD4, TFR2, CTSB,
LBH, FOXO3, DUSP21, WASHC2C, SELENBP1, CAST, FECH, ATP1B2, EPOR, TESC, FRAT2, ABHD5, SLC22A4, PIGQ, NNT, MGST3, PITX1, NARF, H2AC25, KLF1, TMEM14B, C11orf21, SS18L1, HERC2P9, LXN,
FLOT2, RHD, IL27RA, KEL, SLC67A1, TMOD1, CLIC3, EPB42, TNXA, RNF187, FAXDC2, ERMAP, PHYH, KIAA0513, EPM2AIP1, WDR7, CHST2, GYPE, MID1IP1, TSC22D1, ASH2L, GLB1, LTBP3, KCNN4, AHSP,
GSTM2, AMMECR1, TAL1, PISD, ALAS2, FGFR3, CARHSP1, CYP3A5, DMTN, OAT, RENBP, INHA, MAN2A2, TBC1D2, SLC35E2B, ASAH1, EGFL8, SERPINF1, HMBS, EHD1, TNNI3, ARRB2, CLCN3, MYL4, NCOA1,
FEZ1, SLC30A1, ARHGAP45, UROS, FKBPL, BPGM, LMO2, COMMD3, OPTN, LMOD1, PFDN5, GLRX, COL18A1, HIC2, BTG2, ECH1, HBQ1, IMPA2, H2AC6, RELN, MICALL2, AMHR2, SH3GLB2, PIEZO1, FRYL,
ATG14, TBC1D5, PSAP, CYB5R1, PCMTD2, SH3BGRL, SLC10A3, CROCCP2, HMGCL, AK1, ALDH1A1, GYPC, DECR2, ZNF273, NCOA4, RNF123, SIRT2, CYBRD1, CELSR2, PI4KAP2, PPT2, PPOX

Down-regulated or lower (353):
ABCE1, ACLY, ACSL3, ACTN4, ACTR6, AHSA1, ALDH1A2, AMIGO2, ANKRD55, ARG2, ARHGAP22, ARHGDIB, ARL4A, ARPC5L, ASNS, ATF3, ATP2A3, BAMBI, BCAT1, BCL2L1, BHLHE40, BID, BOLA2, BOP1, BRIX1,
BST2, BUD23, BZW1, C1QBP, C8orf33, CALB1, CAP1, CAPG, CAVIN1, CAVIN2, CBFB, CCDC86, CCNB1, CCND2, CCNH, CCT6A, CD24, CD3D, CD53, CD69, CDC20, CDCP1, CDKN3, CEBPB, CEBPG,
CEBPZ, CEP55, CFAP20, CFAP298, CFH, CFHR1, CHAC1, CIB1, CISH, CKLF, CKS2, CMTM6, CNIH4, COCH, COTL1, CREM, CRYZ, CTH, CTSC, CTSH, CUTC, CXCL2, CXCL3, CXCL8, CYB5R4,
CYCS, CYP51A1, DAPK1, DAZAP1, DDA1, DDIT4, DDX10, DDX18, DDX21, DDX39A, DEPDC1, DHCR7, DNAJC12, DNMT3B, DNTTIP2, DPAGT1, EBNA1BP2, ECM1, EGFL7, EGLN3, EGR1, EHD4, EIF4G1, EMG1, EPB41L2,
ERAL1, ESYT1, ETV5, FABP5, FAM216A, FAM3C, FCGR2A, FCGR2C, FDFT1, FDX1, FDXR, FKBP4, FLNA, FN1, FNDC3B, FOSL1, GABRE, GARS1, GATA2, GBE1, GCH1, GCLM, GCSHP5, GFPT1, GMFG,
GNL3, GOLT1B, GOT1, GRPEL1, H4C3, HEATR1, HERPUD1, HES1, HHEX, HK2, HMGCR, HMGCS1, HNRNPA3, HNRNPAB, HOMER1, HOXB2, HSP90B1, HSPA13, HSPA14, HSPA4L, HSPA5, HSPA9, HYPK, ID1, IDH3A,
IDI1, IER2, IER3, IFITM2, IGFBP4, IMP4, IMPA1, INPP1, INTS9, IQGAP1, ITGA5, ITM2A, ITPR1, JPT1, JUND, KIF11, KIF14, KLHDC10, KPNA2, KRT10, KRT18, LAPTM4B, LEPROTL1, LIMA1, LMNB1,
LONP1, LRP8, LRRC8D, LSG1, LY6E, LYN, LYPLA1, MAD2L1, MAK16, MAP1B, MARS1, MCCC2, MCL1, MDN1, MIF, MIR21, MLLT11, MRPL13, MRTO4, MSMO1, MSN, MTF2, MTHFD2, MYB, MYC,
NAA15, NAT10, NDC1, NDUFAF4, NFE2L2, NFIL3, NHP2, NME1, NOC2L, NOC3L, NOLC1, NOS3, NQO1, NQO2, NUP155, OGFOD1, OPA1, PA2G4, PAK1IP1, PBK, PCK2, PDCD5, PDE4DIP, PFAS, PFDN2,
PHACTR2, PHB1, PHLDA2, PIK3CG, PIM2, PKM, PLCL1, PLK1, PLXNA1, PMAIP1, PMM2, POGK, POLR1C, POLR3E, PPID, PPP1R26, PRF1, PRKCB, PRMT1, PSAT1, PSMD12, PSRC1, PTP4A3, PTPN7, PUM3,
PUS7, RAB11FIP1, RAB27A, RAB31, RAB8B, RAC2, RAP1B, RBM28, RCOR1, RFWD3, RIOX2, RPF1, RPL39L, RPP40, RPS6KA3, RRAS2, RUVBL1, RUVBL2, S100A11, SACS, SAMSN1, SCG3, SDF2L1, SEH1L, SEL1L3,
SERPINB9, SH2B3, SHMT2, SINHCAF, SLC19A2, SLC20A1, SLC25A15, SLC25A32, SLC2A14, SLC2A3, SLC35F2, SLC35G2, SLC38A1, SLC38A2, SLC39A14, SLC7A11, SLC7A5, SMAGP, SMYD3, SNRPA1, SOCS2, SPC25, SPRY4, SPTSSA, SRGN,
SRM, SRPRB, STAR, STARD8, STIP1, TAF4B, TBPL1, TCOF1, TFAM, TFB2M, TGIF1, TIMM13, TIPRL, TMED5, TMEM158, TMEM33, TMSB10, TMSB4X, TNFAIP8, TNFRSF1A, TNPO1, TPM4, TPP2, TPST2, TRA2B,
TRIB3, TRMT11, TSLIG3A, TSR1, TXNRD1, UAP1, UBE2N, UBE2S, UCK2, UTP11, UTP3, VARS1, VASP, VIM, WARS1, WDR3, WDR43, WT1, XBP1, YARS1, YES1, ZBTB11, ZMPSTE24, ZNF593, ZNHIT6,
ZNRD2, ZWILCH, ZYX
